Gene set: LJP009 HA1E 24H-ALW-II-38-3-0.37
Species: Homo sapiens
Database: Enrichr library LINCS L1000 Chem Pert
Set type: genes differentially expressed after treatment with a drug or compound
Resource: https://clue.io/

Up-regulated or higher (24):
- ADGRG2 (adhesion G protein-coupled receptor G2)
- BAX (BCL2 associated X, apoptosis regulator)
- C1QTNF3 (C1q and TNF related 3)
- CCND1 (cyclin D1)
- CCND2 (cyclin D2)
- CDC50B (cell division cycle 50 P4-ATPase accessory subunit B)
- CXADR (CXADR cell adhesion molecule)
- EMP1 (epithelial membrane protein 1)
- ENPP1 (ectonucleotide pyrophosphatase/phosphodiesterase 1)
- ESR1 (estrogen receptor 1)
- FOLR1 (folate receptor alpha)
- GLRX (glutaredoxin)
- IGFBP2 (insulin like growth factor binding protein 2)
- ITM2A (integral membrane protein 2A)
- LXN (latexin)
- LYPLA1 (lysophospholipase 1)
- MAST4 (microtubule associated serine/threonine kinase family member 4)
- MMP7 (matrix metallopeptidase 7)
- MYO5C (myosin VC)
- NPY (neuropeptide Y)
- PJA2 (praja ring finger ubiquitin ligase 2)
- SHC1 (SHC adaptor protein 1)
- SLC44A4 (solute carrier family 44 member 4)
- TCIM (transcriptional and immune response regulator)

Down-regulated or lower (52):
- NMB (neuromedin B)
- SDC4 (syndecan 4)
- TPSAB1 (tryptase alpha/beta 1)
- LYZ (lysozyme)
- SNX7 (sorting nexin 7)
- MEIS2 (Meis homeobox 2)
- APOD (apolipoprotein D)
- GPX2 (glutathione peroxidase 2)
- PTX3 (pentraxin 3)
- KRT14 (keratin 14)
- SLC6A8 (solute carrier family 6 member 8)
- SCD (stearoyl-CoA desaturase)
- SUPV3L1 (Suv3 like RNA helicase)
- GOLM1 (golgi membrane protein 1)
- IGL (immunoglobulin lambda locus)
- HILPDA (hypoxia inducible lipid droplet associated)
- S100A8 (S100 calcium binding protein A8)
- TPSB2 (tryptase beta 2)
- SMCO4 (single-pass membrane protein with coiled-coil domains 4)
- SPINK1 (serine peptidase inhibitor Kazal type 1)
- OLFM4 (olfactomedin 4)
- SLC16A1 (solute carrier family 16 member 1)
- CPE (carboxypeptidase E)
- DPYSL3 (dihydropyrimidinase like 3)
- LMOD1 (leiomodin 1)
- CCL2 (C-C motif chemokine ligand 2)
- IGFBP3 (insulin like growth factor binding protein 3)
- LTF (lactotransferrin)
- IPO13 (importin 13)
- P3H2 (prolyl 3-hydroxylase 2)
- EPB41L4B (erythrocyte membrane protein band 4.1 like 4B)
- CXCL8 (C-X-C motif chemokine ligand 8)
- C3 (complement C3)
- CYP1B1 (cytochrome P450 family 1 subfamily B member 1)
- PFN2 (profilin 2)
- BHLHE41 (basic helix-loop-helix family member e41)
- PDGFC (platelet derived growth factor C)
- CHIC2 (cysteine rich hydrophobic domain 2)
- HMGCS1 (3-hydroxy-3-methylglutaryl-CoA synthase 1)
- DEPTOR (DEP domain containing MTOR interacting protein)
- TLK2 (tousled like kinase 2)
- MARCKS (myristoylated alanine rich protein kinase C substrate)
- KLK11 (kallikrein related peptidase 11)
- S100A7 (S100 calcium binding protein A7)
- ATF3 (activating transcription factor 3)
- PI3 (peptidase inhibitor 3)
- PEG10 (paternally expressed 10)
- NMU (neuromedin U)
- HACD3 (3-hydroxyacyl-CoA dehydratase 3)
- GATA6 (GATA binding protein 6)
- MARCKSL1 (MARCKS like 1)
- EFS (embryonal Fyn-associated substrate)
